Set: CPC009 VCAP 6H-BRD-K45435259-10.0
Species: Homo sapiens
Database: Enrichr library LINCS L1000 Chem Pert
Set type: genes differentially expressed after treatment with a drug or compound
Resource: https://clue.io/

Up-regulated or higher (23):
ALDOC, ANGPT2, ARID1A, BABAM2, BCLAF1, BZW1, CAPG, CCHCR1, CD3G, CDV3, CREBBP, DYRK1B, ENTREP3, GAP43, GOLGA2, GRIK1, HOXB8, IDE, ITGB4, JPT2, LRPAP1, PRAF2, ZXDC

Down-regulated or lower (25):
- L1CAM (L1 cell adhesion molecule)
- FAM184A (family with sequence similarity 184 member A)
- GPR135 (G protein-coupled receptor 135)
- APEH (acylaminoacyl-peptide hydrolase)
- OPRM1 (opioid receptor mu 1)
- RREB1 (ras responsive element binding protein 1)
- TMT1A (thiol methyltransferase 1A)
- BAZ2A (bromodomain adjacent to zinc finger domain 2A)
- KCNK7 (potassium two pore domain channel subfamily K member 7)
- OXCT1 (3-oxoacid CoA-transferase 1)
- AMZ2 (archaelysin family metallopeptidase 2)
- POLD4 (DNA polymerase delta 4, accessory subunit)
- PTPRA (protein tyrosine phosphatase receptor type A)
- LAMB4 (laminin subunit beta 4)
- HSPA13 (heat shock protein family A (Hsp70) member 13)
- OXA1L (OXA1L mitochondrial inner membrane insertase)
- PLEKHH3 (pleckstrin homology, MyTH4 and FERM domain containing H3)
- OGG1 (8-oxoguanine DNA glycosylase)
- SLC26A1 (solute carrier family 26 member 1)
- NGRN (neugrin, neurite outgrowth associated)
- ABL1 (ABL proto-oncogene 1, non-receptor tyrosine kinase)
- ATP2A3 (ATPase sarcoplasmic/endoplasmic reticulum Ca2+ transporting 3)
- KRT38 (keratin 38)
- CCL18 (C-C motif chemokine ligand 18)
- ADCK2 (aarF domain containing kinase 2)
